Organism: Homo sapiens
Source: Harmonizome dataset Tahoe Therapeutics Tahoe 100M Perturbation Atlas
Set type: drug perturbation
Association: gene-drug perturbation associations by differential expression of gene following drug perturbation
Measurement: gene expression by RNA-seq

Increased expression (100):
COL6A3 NDRG1 SERPINE1 FN1 SPOCK1 FNDC3B IGFBP3 TRIO KCNMA1 CDH13 PLOD2 CADM1 PLEC NKAIN3 HIVEP2 JARID2 EXT1 ITGA5 GBE1 MYH9 GOLGB1 CD44 VEGFA PTK2 COL5A1
RUNX1 LOXL2 FBN1 GRB10 CAMTA1 NAV2 P4HB EGFR ZSWIM6 SHB SOD2 BNIP3L ATXN1 AGAP1 FMNL2 PPP1R15A NALF1 SMAD3 UBR5 PDE10A HSPA8 SLC5A3 ZC3HAV1 SQSTM1 NAV1
COL7A1 ASAP1 MLF1 SLC39A14 SEC61A1 FAM107B TNS1 MACF1 HIPK2 PTPRM ASPH DPYSL2 LPP ESYT2 CXCL8 SLC6A6 PDIA5 ZMIZ1 ARRDC3 COL6A2 MGAT5 MYO10 RND3 FAT1 PICALM
NOTCH2 ADM EFNA5 PTPRG AHNAK PRELID2 CMIP APP YWHAZ CALU DOCK5 ANKRD11 CTBP2 FAM219A GFPT2 RABGEF1 ANO6 STAT1 ST3GAL1 SLC22A23 BACE2 NDEL1 FNIP1 LRRFIP1 LTBP1

Decreased expression (100):
- VIM (vimentin)
- GAPDH (glyceraldehyde-3-phosphate dehydrogenase)
- HSPA5 (heat shock protein family A (Hsp70) member 5)
- SPARC (secreted protein acidic and cysteine rich)
- COL1A1 (collagen type I alpha 1 chain)
- PTMA (prothymosin alpha)
- TMSB10 (thymosin beta 10)
- FTL (ferritin light chain)
- LOX (lysyl oxidase)
- TIMP3 (TIMP metallopeptidase inhibitor 3)
- TFPI (tissue factor pathway inhibitor)
- IER3 (immediate early response 3)
- MARCKS (myristoylated alanine rich protein kinase C substrate)
- LGALS1 (galectin 1)
- TPM4 (tropomyosin 4)
- PABPC1 (poly(A) binding protein cytoplasmic 1)
- COL1A2 (collagen type I alpha 2 chain)
- RPL35A (ribosomal protein L35a)
- RPS8 (ribosomal protein S8)
- CALD1 (caldesmon 1)
- TOP2A (DNA topoisomerase II alpha)
- CAVIN1 (caveolae associated protein 1)
- CALM1 (calmodulin 1)
- ENO1 (enolase 1)
- S100A9 (S100 calcium binding protein A9)
- FTH1 (ferritin heavy chain 1)
- MT2A (metallothionein 2A)
- RPL8 (ribosomal protein L8)
- PALLD (palladin, cytoskeletal associated protein)
- S100A6 (S100 calcium binding protein A6)
- POSTN (periostin)
- RPS6 (ribosomal protein S6)
- SEPTIN7 (septin 7)
- RPLP1 (ribosomal protein lateral stalk subunit P1)
- ACTG1 (actin gamma 1)
- IFI6 (interferon alpha inducible protein 6)
- SMC4 (structural maintenance of chromosomes 4)
- RPL19 (ribosomal protein L19)
- RPS19 (ribosomal protein S19)
- GNAS (GNAS complex locus)
- B2M (beta-2-microglobulin)
- VCL (vinculin)
- S100A10 (S100 calcium binding protein A10)
- ANXA2 (annexin A2)
- TM4SF1 (transmembrane 4 L six family member 1)
- RPL12 (ribosomal protein L12)
- PFN1 (profilin 1)
- SCD (stearoyl-CoA desaturase)
- WSB1 (WD repeat and SOCS box containing 1)
- HMGA1 (high mobility group AT-hook 1)
- CENPF (centromere protein F)
- RACK1 (receptor for activated C kinase 1)
- RPL36 (ribosomal protein L36)
- F3 (coagulation factor III, tissue factor)
- POTEF (POTE ankyrin domain family member F)
- RIPK2 (receptor interacting serine/threonine kinase 2)
- RAD21 (RAD21 cohesin complex component)
- NUCKS1 (nuclear casein kinase and cyclin dependent kinase substrate 1)
- TMEM158 (transmembrane protein 158)
- LDHA (lactate dehydrogenase A)
- LMAN1 (lectin, mannose binding 1)
- SQLE (squalene epoxidase)
- PTP4A2 (protein tyrosine phosphatase 4A2)
- RPL34 (ribosomal protein L34)
- RPL5 (ribosomal protein L5)
- CENPE (centromere protein E)
- DSTN (destrin, actin depolymerizing factor)
- RPL7 (ribosomal protein L7)
- THY1 (Thy-1 cell surface antigen)
- ARL6IP1 (ARL6 interacting reticulophagy regulator 1)
- CALM2 (calmodulin 2)
- TPM2 (tropomyosin 2)
- MKI67 (marker of proliferation Ki-67)
- WASF2 (WASP family member 2)
- LIMA1 (LIM domain and actin binding 1)
- YBX1 (Y-box binding protein 1)
- RPL30 (ribosomal protein L30)
- PSMA7 (proteasome 20S subunit alpha 7)
- RPLP2 (ribosomal protein lateral stalk subunit P2)
- CAV1 (caveolin 1)
- COL3A1 (collagen type III alpha 1 chain)
- FAM162A (family with sequence similarity 162 member A)
- IFITM3 (interferon induced transmembrane protein 3)
- RPS14 (ribosomal protein S14)
- KLF6 (KLF transcription factor 6)
- RPS24 (ribosomal protein S24)
- TKT (transketolase)
- ARPC2 (actin related protein 2/3 complex subunit 2)
- ANLN (anillin, actin binding protein)
- TPM1 (tropomyosin 1)
- RPS11 (ribosomal protein S11)
- RPL23 (ribosomal protein L23)
- SH3BGRL3 (SH3 domain binding glutamate rich protein like 3)
- NFIX (nuclear factor I X)
- DIAPH3 (diaphanous related formin 3)
- RPL28 (ribosomal protein L28)
- RPS5 (ribosomal protein S5)
- RPLP0 (ribosomal protein lateral stalk subunit P0)
- TAX1BP1 (Tax1 binding protein 1)
- TPI1 (triosephosphate isomerase 1)

Gene list: palbociclib_HS-578T
palbociclib perturbation in HS-578T cell line (Tahoe Therapeutics)
